# CPC006 SKMEL1 6H-arachidonyl trifluoro-methyl ketone-80.0

Organism: Homo sapiens
Source: Enrichr library LINCS L1000 Chem Pert
Set type: genes differentially expressed after treatment with a drug or compound
Resource: https://clue.io/

Up-regulated or higher (94):
- CDC14B (cell division cycle 14B)
- ADCY1 (adenylate cyclase 1)
- IL16 (interleukin 16)
- LOC100499177
- HACL2 (2-hydroxyacyl-CoA lyase 2)
- CD164 (CD164 molecule)
- BCL7C (BAF chromatin remodeling complex subunit BCL7C)
- CBLB (Cbl proto-oncogene B)
- CENPC (centromere protein C)
- ITPK1 (inositol-tetrakisphosphate 1-kinase)
- CTSE (cathepsin E)
- CEP170 (centrosomal protein 170)
- IGHM (immunoglobulin heavy constant mu)
- MVB12B (multivesicular body subunit 12B)
- MELK (maternal embryonic leucine zipper kinase)
- PRPF4 (pre-mRNA splicing tri-snRNP complex factor PRPF4)
- H2BC8 (H2B clustered histone 8)
- NR3C1 (nuclear receptor subfamily 3 group C member 1)
- EML3 (EMAP like 3)
- PTMA (prothymosin alpha)
- EPS8 (EGFR pathway substrate 8, signaling adaptor)
- ADH5 (alcohol dehydrogenase 5 (class III), chi polypeptide)
- NPM3 (nucleophosmin/nucleoplasmin 3)
- CRTC3 (CREB regulated transcription coactivator 3)
- ABCF2 (ATP binding cassette subfamily F member 2)
- RGS10 (regulator of G protein signaling 10)
- HSPH1 (heat shock protein family H (Hsp110) member 1)
- IKZF1 (IKAROS family zinc finger 1)
- GAPDH (glyceraldehyde-3-phosphate dehydrogenase)
- ZXDC (ZXD family zinc finger C)
- E2F3 (E2F transcription factor 3)
- EEF1A1 (eukaryotic translation elongation factor 1 alpha 1)
- CMAS (cytidine monophosphate N-acetylneuraminic acid synthetase)
- PKLR (pyruvate kinase L/R)
- UTP14A (UTP14A small subunit processome component)
- CD44 (CD44 molecule (IN blood group))
- JAK3 (Janus kinase 3)
- ATP5MJ (ATP synthase membrane subunit j)
- DTNA (dystrobrevin alpha)
- BCKDHB (branched chain keto acid dehydrogenase E1 subunit beta)
- AURKA (aurora kinase A)
- NR5A2 (nuclear receptor subfamily 5 group A member 2)
- PPP2R2D (protein phosphatase 2 regulatory subunit Bdelta)
- SNHG20 (small nucleolar RNA host gene 20)
- KCNF1 (potassium voltage-gated channel modifier subfamily F member 1)
- DICER1 (dicer 1, ribonuclease III)
- COL4A3 (collagen type IV alpha 3 chain)
- P4HA2 (prolyl 4-hydroxylase subunit alpha 2)
- KLK13 (kallikrein related peptidase 13)
- IL12A (interleukin 12A)
- WWOX (WW domain containing oxidoreductase)
- TM4SF1 (transmembrane 4 L six family member 1)
- DHX38 (DEAH-box helicase 38)
- INVS (inversin)
- KIAA0319 (KIAA0319)
- PMP22 (peripheral myelin protein 22)
- APOE (apolipoprotein E)
- ADD3 (adducin 3)
- PTK2B (protein tyrosine kinase 2 beta)
- DNAJB4 (DnaJ heat shock protein family (Hsp40) member B4)
- HSP90B1 (heat shock protein 90 beta family member 1)
- ARHGAP33 (Rho GTPase activating protein 33)
- TPI1 (triosephosphate isomerase 1)
- CREBBP (CREB binding lysine acetyltransferase)
- GRN (granulin precursor)
- BSPRY (B-box and SPRY domain containing)
- EI24 (EI24 autophagy associated transmembrane protein)
- MMP1 (matrix metallopeptidase 1)
- GOSR1 (golgi SNAP receptor complex member 1)
- NPBWR2 (neuropeptides B and W receptor 2)
- SNU13 (small nuclear ribonucleoprotein 13)
- LOX (lysyl oxidase)
- TEX41 (testis expressed 41)
- ARL6IP1 (ARL6 interacting reticulophagy regulator 1)
- CCND2 (cyclin D2)
- CRY2 (cryptochrome circadian regulator 2)
- ARF6 (ARF GTPase 6)
- ZXDB (zinc finger X-linked duplicated B)
- ZNF174 (zinc finger protein 174)
- ENPP1 (ectonucleotide pyrophosphatase/phosphodiesterase 1)
- RNF34 (ring finger protein 34)
- KLHL26 (kelch like family member 26)
- FOXC2 (forkhead box C2)
- DVL1 (dishevelled segment polarity protein 1)
- NPM1 (nucleophosmin 1)
- NREP (neuronal regeneration related protein)
- ODR4 (odr-4 GPCR localization factor homolog)
- GJD2 (gap junction protein delta 2)
- PHGDH (phosphoglycerate dehydrogenase)
- NRG1 (neuregulin 1)
- IL1R2 (interleukin 1 receptor type 2)
- ZNF586 (zinc finger protein 586)
- CACNA1I (calcium voltage-gated channel subunit alpha1 I)
- IGFBP1 (insulin like growth factor binding protein 1)

Down-regulated or lower (60):
ABCF1, ABI2, APOC4, ARID5B, ASAP3, ASGR2, ATP6V0A2, ATP6V1F, B4GALT1, B4GALT3, B4GALT7, BAD, BCL7A, BHMT2, BMP2K, C6orf62, CADM4, CAMSAP2, CASC3, CCN2, CCT8L2, CCZ1, CD47, CDK6, CHKA,
CLINT1, CNOT4, CNTNAP1, COPB2, CPNE6, DAG1, DCAF6, DEXI, DIP2A, DPY19L2P2, DTNB, EGFR, EIF1AX, GDPD5, GNAS, HBS1L, HLA-DMA, HNRNPD, HNRNPL, HRK, KNOP1, LCOR, LINC01565, LPAR2, MAMLD1,
NR0B1, NR0B2, PCM1, PIK3R4, PMM2, SPAG7, TBKBP1, TNFRSF4, ZNF287, ZSCAN12
